Pimitespib_Hs 766T
Homo sapiens, Harmonizome dataset Tahoe Therapeutics Tahoe 100M Perturbation Atlas

Pimitespib perturbation in Hs 766T cell line (Tahoe Therapeutics)

Set type: drug perturbation
Association: gene-drug perturbation associations by differential expression of gene following drug perturbation
Measurement: gene expression by RNA-seq

Increased expression (100):
PALM2AKAP2, MBNL1, FOXO1, PDLIM5, RASAL2, DOCK5, MSN, LMO7, TGM2, NFATC2, DPYD, HIVEP2, SVIL, NRG1, HSP90AA1, PICALM, RIN2, IFI44L, HERC4, HMGA2, AOPEP, DDAH1, FOXP1, ARHGAP29, DST,
ARHGAP21, SEPTIN9, SMAD3, SIK3, MACF1, EFNA5, BCAR3, LAMA5, BCL2L1, NCEH1, NEK7, IFIT2, GPR176, FTH1, PPP1R15A, CD44, GOLGB1, MYH9, EGFR, TBC1D8, CMIP, VEGFC, SETX, TJP1, RALGAPB,
CRIM1, AGO2, SOX13, NAB1, PHLDA1, ITGBL1, JAG1, ADAMTS1, BPTF, DHX34, MPRIP, AMOTL1, PLS3, RFX3, CEMIP, OSMR, MECOM, RRAS2, TSC22D1, AKAP9, SHC1, FAF1, TNFRSF21, RPL21, MAML2,
ITGA3, PCDH1, IQCJ-SCHIP1, DIAPH1, DOK5, MYADM, KIAA1671, ST3GAL6, IFIT3, CDK6, FNDC3B, ANO1, LUZP1, ANKRD28, TSPAN3, HSP90AB1, KIAA0040, APLP2, ANKRD12, ACTR3, NSMCE2, TXNIP, BRIP1, KTN1, RIGI

Decreased expression (100):
TIMP3, PTMA, HSPA5, TPT1, GAPDH, NDRG1, CD55, MEF2A, HSP90B1, STC1, TMSB10, GNAS, RPS21, NAMPT, AHNAK, H1-0, MTSS1, HLA-B, ABI3BP, KRT17, MT2A, KDM3A, ARL6IP1, RPS24, RBM39,
RPS6, B2M, S100A10, RICTOR, PODXL, ATP1B1, TMSB4X, CANX, ARFGEF2, ERO1A, OGA, RPLP2, RPS27A, S100A6, KIAA1217, VDAC1, CAV1, KCNMA1, ANXA1, WSB1, FLNB, NAP1L1, FTL, LDHA, PGK1,
MARCHF6, RPS25, IFITM3, SF3B2, MXI1, RPL31, LMNA, EMP1, SERPINE1, ANLN, NUCKS1, RPS13, GOLGA4, SLC25A37, TRIO, RPL32, MT1X, SPAG9, RPS23, IRF2BP2, RPS8, IER3, RPL11, CAVIN1, S100A2,
RPS19, RPS3, RPL23, YWHAZ, RLF, EIF2S2, IGF2, TM4SF1, ARF1, RPL34, STAU1, SCD, FSCN1, DLG1, RPL26, RPL19, GARS1, RPS29, YWHAB, BHLHE40, RPL12, RAB6A, ALCAM, UQCRB, RPL27A
